# Spinal Cord Ehp-101 Eae GSE131854 2

Organism: Mus musculus
Source: Enrichr library RNAseq Automatic GEO Signatures Mouse
Set type: genes differentially expressed between conditions of a GEO RNA-seq study

Up-regulated or higher (250):
AB124611, Acp5, Adgre1, Adgrg5, Aif1, Anxa3, Apoe, Arhgap45, Arhgdib, Arpc1b, Axl, B2m, Bcl2a1b, Bst2, Btk, C1qa, C1qb, C1qc, C1ra, C1s1, C3ar1, C4b, Capg, Capn3, Casp1,
Ccdc88b, Ccl12, Ccl4, Ccl5, Ccn5, Ccr2, Cd14, Cd180, Cd2, Cd22, Cd244a, Cd274, Cd300c2, Cd3g, Cd4, Cd52, Cd68, Cd74, Cd84, Cd86, Cd8b1, Cebpa, Clec5a, Clec7a, Clic1,
Col1a1, Col1a2, Col3a1, Col9a3, Cp, Csf3r, Cst7, Ctsc, Ctsd, Ctsh, Ctss, Ctsz, Cxcl16, Cxcl9, Cyba, Cybb, Cyth4, Dcn, Dock2, Eno1b, Epsti1, Fcer1g, Fcgr1, Fcgr2b, Fcgr3,
Fcgr4, Fermt3, Fgd2, Ftl1, Fxyd5, Fyb1, Gbp2, Gbp3, Gbp5, Gbp6, Gbp7, Gfi1, Gimap4, Gna15, Gpnmb, Gpr84, Gpx1, Grn, Gsdmd, Gusb, Gvin3, H2-Aa, H2-Ab1, H2-D1, H2-DMa,
H2-DMb1, H2-Eb1, H2-K1, H2-M3, H2-Oa, H2-Q4, H2-Q6, H2-Q7, H2-T23, Hcar2, Hck, Hcls1, Hexb, Hk2, Hk3, Hmox1, Hvcn1, Icam1, Ifi204, Ifi209, Ifi211, Ifi30, Ifi35, Ifi47, Ifitm3,
Igtp, Iigp1, Iigp1c, Il10ra, Il21r, Il2rg, Inpp5d, Irf1, Irf5, Irf8, Irf9, Irgm1, Irgm2, Itgal, Itgam, Itgax, Itgb2, Itgb5, Itgb7, Junb, Kcnk6, Klrb1b, Lag3, Lair1, Laptm5,
Lcp2, Lgals3, Lgals3bp, Lilrb4a, Lum, Ly6i, Ly86, Ly9, Lyn, Lyz2, Mafb, Man2b1, Mapkapk3, Mpeg1, Ms4a4b, Ms4a6b, Ms4a6c, Ms4a6d, Ms4a7, Myo1f, Myo1g, Naglu, Ncf1, Nckap1l, Nfkb2,
Nlrc5, Olfml3, Otulinl, P2ry6, Parp14, Parp9, Parvg, Pdpn, Pgk1-rs7, Pik3ap1, Pirb, Plcg2, Pld4, Plek, Prkcd, Psmb8, Psmb9, Ptpn6, Ptprc, Ptx3, Pycard, Rac2, Rarres2, Rasal3, Rbp1,
Rcn3, Renbp, S100a4, S100a6, S1pr3, Saa3, Samsn1, Sla, Serpina3n, Serping1, Sh3bp2, Sirpb1c, Slamf7, Slamf8, Slamf9, Slc11a1, Slc15a3, Slc43a3, Lat2, Socs3, Sp140, Spi1, Spint1, Spn, Stat1,
Syk, Tagln, Tap1, Tapbp, Tbxas1, Tent5c, Tgm1, Timp1, Tlr1, Tlr2, Tmem106a, Tmem119, Tmem86a, Tnfaip2, Tnfrsf1b, Tor3a, Trem2, Trim30a, Tspo, Tyrobp, Ugt1a7c, Unc93b1, Vav1, Was, Wdfy4

Down-regulated or lower (250):
Dcc Abl2 Acsl3 Acvr1c Adcy1 Adgrl3 Aff2 Aff4 Akap11 Akap6 Akap9 Akt3 Ank3 Ankrd34b Apc Arfgef2 Arfgef3 Arhgap35 Arhgef12 Arhgef9 Armcx4 Asah2 Ash1l Atrn Bicd1
Birc6 Bloc1s2-ps Bmal1 Bmpr2 Bptf Btbd7 Cacna1c Cacnb4 Cadm1 Camk4 Cdc42bpa Cdh6 Cep170 Cep85l Clcn6 Cnksr2 Cntnap2 Cntnap5a Cntnap5b Creg2 Crim1 Csmd3 Csrnp3 Dach1 Dcp2
Dennd5b Deptor Dgkk Dhcr24 Dlg2 Dlk1 Dmxl2 Dnm3 Dock5 Dok6 Dpp8 Dscam Dync2h1 Elapor2 Elavl4 Elfn2 Elovl6 Epha6 Erbb4 Erc2 Fam135b Faxc Foxn3 Frmpd4 Frrs1l
Frs2 Gabra1 Gabrb2 Gan Glg1 Glra1 Gm10705 Gm13378 Gm14399 Gm14760 Gm18609 Gm21092 Gm38393 Gm6483 Gnal Gpr165 Gprin3 Grin2b Grm3 Gucy1a1 Gucy1a2 Hba-a1 Heatr5b Hectd1 Helz
Hipk2 Hivep1 Hmcn1 Homer2 Hspa4l Hycc2 Ids Insig1 Itga1 Itsn1 Itsn2 Kcnb2 Kcnj6 Kcnma1 Kdm7a Kidins220 Kif1b Kif26b Kif3a Kitl Klf12 Klhl11 Kmt2e Ksr2 Ldlr
Lingo4 Lmbrd2 Lnpep Lrrc75b Lsamp Lss Lyrm9 Map3k19 Pcm1 Mga Mpp7 Mtmr9 Mycbp2 Myo5a Myo9a Mysm1 Nalcn Ncam2 Ndst4 Nf1 Nr2c2 Ntng1 Lnpk Oprd1 Oprm1
Pakap Pcdh9 Pcdhac2 Pcdhb16 Pcsk1 Pde7b Pdpr Peg3 Pgm2l1 Pgr Phactr2 Phlpp2 Plcb4 Plcxd2 Plekhh2 Plxna4 Pou2f1 Ppp1r12a Ppp1r9a Prr14l Psd3 Ptar1 Pura Pygo1 Rab3c
Ralgapa1 Rapgef5 Rasal2 Reps2 Samd5 Scn9a Sema3c Shc3 Sik2 Slc12a6 Slc24a2 Slc25a27 Slc39a10 Slc4a8 Slc8a1 Slc9a7 Slco1c1 Slit2 Sorbs1 Sos1 Spata31f1c Srgap3 St8sia1 Stard4 Steap2
Stxbp5l Syt7 Taf1 Tcf20 Tcp11l1 Tet1 Thsd7a Tmem178b Tmod2 Tmtc1 Tmtc2 Tnks Trmt9b Trpm3 Ttbk2 Ubr1 Ubxn2a Unc13c Unc5d Unc80 Uprt Usf3 Usp29 Usp32 Usp34
Utp14b Utrn Vps13a Vps13c Wnk3 Xpo4 Xpr1 Xylt1 Zbtb37 Zdbf2 Zfhx4 Zfp1003 Zfp1009 Zfp382 Zfp445 Zfp462 Zfp609 Zfp612 Zfp704 Zfp804a Zfp871 Zfp966 Zim1 Zkscan16 Zyg11b

Study: GSE131854
